Gene set: L-Eflornithine (monohydrochloride)_NCI-H2347
Species: Homo sapiens
Database: Harmonizome dataset Tahoe Therapeutics Tahoe 100M Perturbation Atlas
Description: L-Eflornithine (monohydrochloride) perturbation in NCI-H2347 cell line (Tahoe Therapeutics)
Set type: drug perturbation
Association: gene-drug perturbation associations by differential expression of gene following drug perturbation
Measurement: gene expression by RNA-seq

Increased expression (100):
NDRG1, DSCAM, FNDC3B, ITGA2, HSP90B1, ASPH, UBC, POTEF, APLP2, ELL2, HSP90AB1, MYO6, VEGFA, GBE1, AKAP13, TRIO, DCBLD2, GRB10, FHIP1A, ADAM9, CCNL1, KMT2E, PLOD2, MSN, SDC4,
TSC22D2, MBOAT2, COPA, ATP1B1, SPAG9, GOLGA4, UBA6, ITCH, KDM6A, MAL2, NRIP1, RBPJ, DTNA, ERBIN, ITGB1, RCOR1, NFKBIZ, PTPN12, CD109, FAM3C, FLNB, RNF145, MYO5B, MARCHF6, CDCP1,
PPARD, CALR, SETD5, LDHA, GPRC5A, PARD3, TMF1, SEC23A, YTHDC1, ABTB2, ANXA1, NPEPPS, RBM39, MYH9, PABPC1, RASA2, PTK2, GPBP1, HSPA5, FAM13A, NFKBIA, EEF1A1, SREK1, ARRDC3, SERPINB1,
NAMPT, RTN4, STRN3, DUSP10, BNIP3L, MAP3K9, TENT2, RAB1A, ZNF148, TFG, SMURF1, MAP4K4, CDC73, UBE2E2, PRRC2C, SLMAP, VMP1, RBM25, CTNNA1, ZNF654, DYRK1A, UBE2E1, AREG, EEF2, MAP2K1

Decreased expression (100):
- PTMA (prothymosin alpha)
- LPP (LIM domain containing preferred translocation partner in lipoma)
- TMSB10 (thymosin beta 10)
- PARP14 (poly(ADP-ribose) polymerase family member 14)
- TPT1 (tumor protein, translationally-controlled 1)
- GAPDH (glyceraldehyde-3-phosphate dehydrogenase)
- RPL35A (ribosomal protein L35a)
- HSP90AA1 (heat shock protein 90 alpha family class A member 1)
- YWHAZ (tyrosine 3-monooxygenase/tryptophan 5-monooxygenase activation protein zeta)
- IFI16 (interferon gamma inducible protein 16)
- CCND1 (cyclin D1)
- RPLP1 (ribosomal protein lateral stalk subunit P1)
- FBXO32 (F-box protein 32)
- AHNAK (AHNAK nucleoprotein)
- SQSTM1 (sequestosome 1)
- ISG15 (ISG15 ubiquitin like modifier)
- RNF213 (ring finger protein 213)
- RPL19 (ribosomal protein L19)
- SOX4 (SRY-box transcription factor 4)
- RPLP2 (ribosomal protein lateral stalk subunit P2)
- IFI27 (interferon alpha inducible protein 27)
- STAT1 (signal transducer and activator of transcription 1)
- RPS8 (ribosomal protein S8)
- RPL34 (ribosomal protein L34)
- MX2 (MX dynamin like GTPase 2)
- LMNA (lamin A/C)
- IFIT3 (interferon induced protein with tetratricopeptide repeats 3)
- H1-0 (H1.0 linker histone)
- ZBTB20 (zinc finger and BTB domain containing 20)
- FTL (ferritin light chain)
- RPS29 (ribosomal protein S29)
- RPS19 (ribosomal protein S19)
- RIGI (RNA sensor RIG-I)
- RPS6 (ribosomal protein S6)
- DDX60 (DExD/H-box helicase 60)
- ETV6 (ETS variant transcription factor 6)
- AHNAK2 (AHNAK nucleoprotein 2)
- RPLP0 (ribosomal protein lateral stalk subunit P0)
- NUCKS1 (nuclear casein kinase and cyclin dependent kinase substrate 1)
- RPL12 (ribosomal protein L12)
- RPS21 (ribosomal protein S21)
- KRT7 (keratin 7)
- RPL23 (ribosomal protein L23)
- RPS27A (ribosomal protein S27a)
- EXT1 (exostosin glycosyltransferase 1)
- IFIT2 (interferon induced protein with tetratricopeptide repeats 2)
- IFI6 (interferon alpha inducible protein 6)
- CAVIN1 (caveolae associated protein 1)
- MDK (midkine)
- DDX60L (DExD/H-box 60 like)
- CSTB (cystatin B)
- SP100 (SP100 nuclear body protein)
- EIF2AK2 (eukaryotic translation initiation factor 2 alpha kinase 2)
- RRBP1 (ribosome binding protein 1)
- LIMCH1 (LIM and calponin homology domains 1)
- RPL30 (ribosomal protein L30)
- EEF1D (eukaryotic translation elongation factor 1 delta)
- RAI14 (retinoic acid induced 14)
- RPL8 (ribosomal protein L8)
- RPS23 (ribosomal protein S23)
- LY6E (lymphocyte antigen 6 family member E)
- RPS10 (ribosomal protein S10)
- RPS25 (ribosomal protein S25)
- ARHGEF3 (Rho guanine nucleotide exchange factor 3)
- RPL32 (ribosomal protein L32)
- WARS1 (tryptophanyl-tRNA synthetase 1)
- RPS24 (ribosomal protein S24)
- ZNF217 (zinc finger protein 217)
- RAD51B (RAD51 paralog B)
- RPL11 (ribosomal protein L11)
- IFIH1 (interferon induced with helicase C domain 1)
- RPS16 (ribosomal protein S16)
- TBCA (tubulin folding cofactor A)
- MX1 (MX dynamin like GTPase 1)
- RBM47 (RNA binding motif protein 47)
- HLA-B (major histocompatibility complex, class I, B)
- DSG2 (desmoglein 2)
- S100A9 (S100 calcium binding protein A9)
- HMGB1 (high mobility group box 1)
- GNAS (GNAS complex locus)
- RPS13 (ribosomal protein S13)
- GNAI2 (G protein subunit alpha i2)
- CUX1 (cut like homeobox 1)
- ARF1 (ARF GTPase 1)
- ZC3HAV1 (zinc finger CCCH-type containing, antiviral 1)
- VIM (vimentin)
- RPL28 (ribosomal protein L28)
- RPL38 (ribosomal protein L38)
- KRT18 (keratin 18)
- ARHGAP20 (Rho GTPase activating protein 20)
- MAP3K13 (mitogen-activated protein kinase kinase kinase 13)
- RPS14 (ribosomal protein S14)
- TPM4 (tropomyosin 4)
- RPL36 (ribosomal protein L36)
- LAP3 (leucine aminopeptidase 3)
- TMEM123 (transmembrane protein 123)
- RPL27 (ribosomal protein L27)
- HSPB1 (heat shock protein family B (small) member 1)
- PMP22 (peripheral myelin protein 22)
- F3 (coagulation factor III, tissue factor)
